Lipopolysaccharide 11970143 human GSE3140 sample 3594
Homo sapiens, Enrichr library Drug Perturbations from GEO

Study: GSE3140
Set type: genes differentially expressed after treatment with a drug or compound
Resource: http://www.ncbi.nlm.nih.gov/geo/

Up-regulated or higher (335):
PIM2, OPTN, JAK2, BCL2A1, CD163, DUSP3, RIPK2, IRF1, TNFSF10, TNK2, APOL6, PFKFB3, CRIM1, NMI, PIM1, LAG3, FCGR1CP, ANPEP, MT1X, TRIM6-TRIM34, IER3, PIK3C2B, TLR3, CXCL1, IL1RN,
ETNK1, OAS2, IL18RAP, CHST12, KMO, TRIM21, LGALS9, NDST2, GBP2, ABCA1, ICAM1, IDO1, MARCO, RGS16, FPR2, UPB1, IL12B, MGAM, ISG15, EIF5A, LILRA3, IL15RA, TRIM26, IFIT3, KCNJ2,
HLX, OASL, SPHK1, BTG3, HSPE1, SP100, HES1, PTX3, ZBP1, SPECC1L, IFI44L, ACSL5, PLAGL2, ATP2B1, IL19, PLD1, HAS1, EGR3, CSF3, MX1, CCL7, LTF, ITGB8, SLC39A8, HDAC9,
IFIH1, IFIT1, CCRL2, EHD1, NDUFA9, HLA-DQB1, IL1B, PPP1R15A, DYNLT1, F3, FOLR3, LCN2, MAP4K4, FKBP4, SLPI, LAMP3, IFI44, C1QTNF1, TARBP1, DUSP5, TFRC, MT2A, FANCA, CFB, CISH,
TNFRSF8, SCO2, XAF1, PDSS1, ADAMDEC1, P2RX7, CASP10, NME1, AHSA1, STAP1, CRLF2, GEM, UBE2L6, MMP14, CLGN, TNFSF15, IL10, CCDC85B, SP110, PHF11, PNO1, CD38, UBFD1, PPA1, MAP3K5,
AQP9, FFAR2, PSTPIP2, CEBPD, OAS1, IFIT5, CXCL11, P2RX4, IFNG, TNFAIP6, AIM2, CKS2, MAP3K8, BATF3, CXCL2, ASPH, NECTIN2, GCA, INHBA, MICB, IFI6, EIF2AK2, MAP3K4, ENPP2, BST2,
GCH1, IL15, HERC5, EREG, DEPP1, CDC42EP3, CCL3, PLSCR1, SLC27A2, CXCL9, TLR8, STAT1, TP53BP2, P2RY2, CASP5, MAP3K20, BCL2L1, IL6, LIMK2, MT1H, IGFBP4, PLAT, NAB1, ELL, FEZ1,
ISG20, FLT1, VAV1, UPP1, CCL8, ITGA6, HSPA6, LY6E, FOSL2, TNFRSF21, IL36G, CACNA1A, CCL2, TRIB1, PPP1R17, CD80, CPM, HSPA1B, BATF, CXCL8, MX2, GPR137B, PRDX4, CTSL, SERPINB2,
TRAF1, GSDME, PLPP3, HEY1, CD69, RBCK1, BCL3, FJX1, MTF1, B4GALT5, C3, MMP7, STAT5A, MYO1E, PI3, NAMPT, SVIL, RAPGEF2, SLAMF7, MMP19, WARS1, DNAJC15, GK, STK26, KLRC1,
UNC93B1, CCL23, INSIG1, SNX10, SP140, USP18, BCL2L14, SMS, KCNN4, GADD45B, SLCO4A1, THBD, TNF, CCL4, JAG1, RCN1, FOSL1, CXCL3, CXCL13, SLAMF1, BASP1, PLAUR, EBI3, ADGRE1, EMP1,
OAS3, NOLC1, RIGI, BLZF1, PML, LAP3, IFITM3, SNAPC1, EXT1, STK3, IFITM1, PMAIP1, FURIN, IFI27, IFI16, CCL19, IL1R1, TNFRSF1B, IL2RA, KDSR, NFKB1, DNAJA1, DUSP2, KLF4, PHLDA2,
EZH2, STEAP1, CH25H, HDGFL3, TRIP10, FAS, APOL1, HBG2, NDP, AK4, IRF7, BAG3, SOCS1, AREG, HAMP, SOCS2, CDKN1A, PTGS2, HBD, GBP1, CCL18, PRR16, PANX1, CASP7, FXYD6,
CCL20, LMNB1, CDC42EP2, DDX21, TRIM25, IL12RB2, CD40, GZMK, KLF5, LCP2, PELI1, FCGR2A, PAICS, LGALS3BP, MPZL1, CD93, ETS2, LSS, CXCL10, G0S2, ERAP2, CYB5R2, LILRB2, ELL2, HSPB1,
RTP4, LAMB3, LILRB1, CASP4, UBE2D1, PTGES, NBN, DUSP1, ACSL4, SMN2

Down-regulated or lower (265):
ABCG1, ACAA2, ACP2, ACP5, ACVR2A, ADAP2, ADGRG1, ADORA3, AGA, AGO1, AHR, AKR1C1, AKR1C3, ALDH1A1, ALDH2, ALOX5, AMFR, AMPD2, ANXA4, APBB1IP, AQP3, ARHGAP6, ARL2BP, ARRB1, ASAH1,
ATP1B1, ATP6V0E2, ATP6V1A, AXL, BAX, BAZ2B, BEX3, BRD3OS, BTK, C5AR1, C8orf44, CASP2, CAVIN2, CCR2, CCR3, CD101, CD14, CD27, CD300C, CD36, CD3G, CD84, CD9, CDC14B, CDK5R1,
CDKN1C, CEBPA, CHPT1, CKLF, CLC, CLEC4A, CLEC5A, CLN5, CLN8, CLU, CMKLR1, CORO1C, COTL1, CPA3, CRTAM, CRYZ, CSF1R, CSF2RA, CSRP1, CTNND1, CTSD, CTSH, CTSZ, CX3CR1, CXCR2,
CYB5R4, CYBB, CYP1A1, CYP1B1, CYP27A1, DNASE1L1, DOK2, DPEP2, DPYSL2, DUSP6, EGR2, ENO2, ENTPD1, EPB41, EPHA4, EPS8, EVI5, F11R, F13A1, FAM131A, FAM53C, FBLN5, FBP1, FCGR3B, FGL2,
FHOD1, FKBP5, FOS, FPR3, FRY, FUCA1, GCLC, GGH, GLB1, GLTP, GNG11, GPNMB, GPR35, GPX1, GRAP2, GSK3B, GSN, GSR, H3C10, HEBP1, HIP1, HLA-DQA1, HMGCR, HPSE, ID3,
IFI30, IL13RA1, IL1R2, IL3RA, ITGA2B, ITGAL, ITGAV, ITGB2, ITM2A, JUP, KIT, KLF3, KLF7, LGALS2, LIMS1, LMNA, LPAR1, LPAR6, LSM5, LSP1, LTA4H, LYL1, MALT1, MAPK14, MARCKSL1,
ME1, MEF2C, MERTK, MGAT4B, MITF, MLH3, MN1, MS4A6A, MYL9, MYLK, NAGA, NAP1L2, NAP1L3, NCOA1, NEK4, NEU1, NMT2, NPL, NQO1, NQO2, NRCAM, NRGN, OAZ2, OLR1, ORAI3,
PAK1, PARVB, PCK2, PCTP, PDGFC, PECAM1, PEX1, PF4, PGD, PGRMC1, PHKG2, PIAS1, PLEC, PLK2, PLXNC1, PPARG, PRKAR2B, PRSS23, PTER, PTGS1, QPCT, QSOX1, RAP2B, RASA4, RASAL1,
RASSF2, RCBTB2, RGS19, RHOB, RHOC, RNASE6, RRAS, RTN1, RTN3, RXRA, SAXO6, SEC14L1, SERPINF1, SGK1, SGPL1, SH3BP4, SLC16A3, SLC16A6, SLC1A4, SLC23A2, SLC35E3, SLC39A4, SLC7A11, SLC7A6, SNCA,
SPARC, SPP1, SQLE, SQSTM1, SSR3, ST3GAL6, ST8SIA4, TACSTD2, TALDO1, TAX1BP3, TBXAS1, TFEC, TGFBI, THBS1, TIMP2, TJP2, TKT, TLR1, TM6SF1, TNFSF13, TNFSF8, TNS1, TNS3, TPM1, TRAPPC2L,
TRIM16, TRIM8, TRIOBP, TUBB1, TWF2, TXNRD1, TYROBP, VCAN, VCL, VDR, VIPR1, WNT5A, ZBED1, ZNF185, ZNF443
